# CPC006 VCAP 24H-BRD-K28907958-11.1

Organism: Homo sapiens
Source: Enrichr library LINCS L1000 Chem Pert
Set type: genes differentially expressed after treatment with a drug or compound
Resource: https://clue.io/

Up-regulated or higher (76):
ABCA1, ABCD3, AKR1C3, ANKRD12, ANO10, APOE, AQP1, ARHGAP19, ARHGAP22, ARL1, ARMC6, ARMH3, CALU, CASKIN2, CAT, CD81, CDC16, CEP76, CHD8, CLDN18, CLEC10A, CLEC11A, CLN3, CNOT4, CNPPD1,
CYP4F11, DCAF11, DICER1, EDA2R, EED, FAM131B, FLNA, FLT1, FOLH1, GAPDH, GDF10, HEXB, IL6ST, IMPG1, ITCH, KCND3, KCNJ3, KDM4A, KHSRP, LAP3, LEPR, LHCGR, NOP14-AS1, NPEPL1, NR0B1,
NR0B2, NR4A3, NSUN6, NUBP2, PKIG, PYY, RPA1, RPL18, RREB1, SMYD3, SYK, TALDO1, TANC2, TBC1D1, TCP11L1, TDRD3, TF, WNT7A, WSB2, WWC2, WWOX, XBP1, ZC3H7B, ZNF132, ZWILCH,
ZWINT

Down-regulated or lower (73):
TFDP1 ITGB5 ZNF783 AOX1 GUCA2B CIC PSME2 ATP2B1 CAPN1 DKC1 ACTL7B FERMT2 ARMC8 SPTAN1 OPLAH DAXX ZSCAN12 PIK3R3 DNAJC9 GPR25 ATP2C1 ZSCAN16 DENR MYL9 BAZ2A
C2CD2 CIB2 CD86 ARHGAP25 ZZEF1 ALDH4A1 CBLB GRK3 CLASP2 ELMO1 ZNHIT6 ZNF79 NPAS1 CDC14A ZYX ASB1 HGF CAPN2 NGRN RPN1 VIPAS39 CHIC2 PROS1 CD84 OXCT1
CLDN9 CD47 GPATCH3 CCNH HROB ZNF862 INTS3 CAPNS1 ACTL8 ZNHIT2 ZNF787 EPB41L2 EGFR ZNHIT3 ANO3 BAD NPC1 OXA1L ATP9A DPT CLN3 BTN3A1 ATP5MJ
